Gene set: TLE3
Species: Homo sapiens
Database: Harmonizome dataset CM4AI KOLF21J CRISPRi Gene Perturbation Atlas
Description: transducin-like enhancer of split 3. This gene encodes a transcriptional co-repressor protein that belongs to the transducin-like enhancer family of proteins. The members of this family function in the Notch signaling pathway that regulates determination of cell fate during development. Expression of this gene has been associated with a favorable outcome to chemotherapy with taxanes for ovarian carcinoma. Alternate splicing results in multiple transcript variants. Additional alternatively spliced transcript variants of this gene have been described, but their full-length nature is not known. [provided by RefSeq, Sep 2013] (NCBI Entrez Gene Database, 7090)
Set type: gene perturbation
Association: gene-gene perturbation associations by differential expression of gene A following perturbation of gene B
Measurement: gene expression by RNA-seq

Increased expression (280):
H2AC1, VN1R1, ADRB2, ACSL5, CRYGA, MYPN, CCDC38, KCNE4, FAM131C, VIT, MYOT, MSC, ABCB11, CAGE1, CSF1R, ZDHHC11B, CACNG3, RAB7B, FGF21, PPP1R3G, ZMYND12, BSND, HIC1, MEP1B, DNAH2,
SDR9C7, NEU4, TMEM176B, SLC26A1, NANOS3, OLIG2, OR2AG1, CXorf65, IL5RA, DPEP2, NPPB, CELA3A, PDIA2, TCHH, GABRA4, DIRAS3, AVP, JCHAIN, OR4D9, TLDC2, DDX53, SGCA, C5orf46, FAM161B, NR2F1,
SMIM5, LCN12, LRRC10B, NUGGC, PECAM1, UNC45B, DEFB106B, SLC26A11, BIRC7, GNAT1, TDRD9, MS4A15, LKAAEAR1, LOC124901449, TRIM31, FOXC1, CLEC6A, GLYATL3, ASIC5, LRRC73, STARD6, OPN5, SAA4, CELA2A, GBP6,
MT3, H2BC1, ADAMTSL4-AS2, NOTCH2NLB, GNG5B, H2BC12L, SERTM2, STPG3, ODAPH, TMEM273, PMIS2, STYXL2, S100B, CCR3, GGT6, KLHL33, NKX2-5, SECTM1, ACTL8, ISM2, SYCP2, NDRG1, CD96, CEMP1, PCDHB11,
SIM2, SCRT1, SPDYC, OR2L2, KLRF1, TBX3, SLC9A3, AWAT2, ADGRG1, TLR6, TLR1, IL5, SLC26A9, NT5DC4, ZP1, VAX2, PRR35, FNDC9, TMEM132E, HK3, AKR1B15, CH25H, OR9Q1, KCNV1, KRT17,
TH, PRAM1, CALML6, FGB, CIDEA, CMTM2, OR3A3, OCM, RBMXL3, CT55, GJE1, PAGE4, TESPA1, SERPINB10, CDH19, SPATA31E1, TPSG1, UGT2B17, AGXT2, CTAGE15, LMOD3, SVOP, WFDC8, CFAP47, PDZRN4,
TEX19, MUC16, GPR119, GP5, SPATA3, SUN3, GPR142, APOL3, SNTN, ANKRD1, GRAPL, UPK1B, C1orf105, IGIP, CCNO, IFNE, IL18RAP, BPIFC, GREM1, ZPLD1, SLC36A2, GOLGA8N, GOLGA8T, WFDC10A, ADGRF5,
GPR62, CFAP126, MT1M, PAGE2B, RGS4, SCNN1D, FAM25G, EEFSEC, RNF17, FAM181B, HEY1, NOTCH4, SS18L2, NOXA1, TMEM178B, ACTR3C, PNLDC1, MAPK7, PTMS, SERPINB6, CALN1, HEMK2, CASC3, CTRL, NRDC,
ZNF846, CTNNBL1, JAK2, G6PD, LRRC39, IFNGR2, NAAA, DYNLL1, POMT1, KIF17, KLF13, ZNF749, EEF1AKMT2, ZNF70, FBXW11, PSMD11, CSTF2T, LCT, ANKRD53, CCL2, TNFSF13B, DTNBP1, JAZF1, CIAO2B, PSMD4,
NOP2, FXYD6, WDR4, EIF2B2, MAPRE1, ZBTB11, ZSCAN20, FOXO3, TMEM63A, SYN3, SETD6, OTUD6B, STIMATE, RBM3, KIFBP, S1PR2, FBXW8, LPAR2, RUSC1, LINC02798, RGL4, SNIP1, BTLA, STEEP1, XKR7,
B3GNT9, CFAP52, DCAF7, SPNS2, CCDC121, PGBD4, TTC32, FAM110C, SIGLEC10, PCF11, DLGAP5, SYTL1, ANAPC2, RARG, DENND6A, USP24, SPOP, HECTD2, GLCE, ENY2, RILPL2, LPP, PIK3C2A, FANCC, ECHDC1,
LRP10, SCG5, MCM5, ACOX3, CXXC1

Decreased expression (119):
CORO1A, ACMSD, REXO5, ERN2, STAC3, CNTD1, BIK, LXN, PALS1, APLN, ATG2B, GPR22, TNS1-AS1, TCAF2, ADH6, BTBD19, IL17B, WNT3A, UGT1A8, FAM167B, ZNF441, WDR93, NPIPB6, SHC4, MTMR11,
KCNAB3, FCGR2A, AMBP, TAS2R31, ABCC9, GPRC5A, PAG1, SERPINA5, TRHR, CBX8, SOSTDC1, CCDC177, LRRK2, RAI1, ZNF486, EPHA5, CDK9, RRAGA, CARF, NGF, SPICP3, MPC2, NDUFS5, IGSF10, C20orf203,
MYC, SMIM38, ATP8B4, ARHGEF25, DGCR2, NUP62, CYBRD1, NINJ2, ZFP91, LTV1, NRG4, APOBEC2, TAF5L, ZNF621, USP5, SMARCD3, CDKL1, SMTNL2, NABP2, EVA1C, NEK4, DACT1, CCDC93, LIMK2, CYFIP2,
JMJD7, HSD17B14, USP35, EML5, CDC50B, DDX21, SET, FSIP1, HSPH1, EMX1, RAB40A, SAR1B, TACO1, JAKMIP1, INMT, RRAGC, SIRT2, ZNF124, TCP10L, SMARCA1, CEP78, SPOPL, POFUT4, SLC25A19, PDE4A,
H2BC18, TMEM74, ARLN, HBEGF, NPIPB11, SRP72, MYO15B, TIMM17B, SYNJ2BP, TUT7, PRPSAP2, ZNF184, RNF43, KMT5C, CASP10, FAM174A, BTF3, NGRN, LRRC8E
